GPR31 knockdown 96h A375
Homo sapiens, Enrichr library L1000 Kinase and GPCR Perturbations

Set type: genes differentially expressed after knockdown, knockout, mutation or overexpression of the named gene
Resource: https://clue.io/

Up-regulated or higher (300):
ASMT, TUBG2, CFAP410, TSC22D3, FUT7, ARK2N, LOC100287590, ENTREP2, OMP, FZD9, TRMU, TTLL3, TMEM8B, GK2, ADAMTS20, AAMP, PRLR, TAF4B, RPS10, KLF15, A4GNT, VPS11, HTR3B, PREX2, CFAP44,
TRAFD1, CDY1, OGFOD2, GLRA1, MSTN, RPS19, TAL1, HSD17B10, WDR19, SETDB1, CMA1, TNFSF15, SRP14, B9D2, KRT37, HOXC5, DRC3, BIRC7, PTCH2, ZNF205-AS1, CTAGE11P, RBBP9, EWSR1, COL4A3, PRKN,
ERBB4, PCDHB17P, SMPD2, STAP2, IGLV6-57, ATPAF2, CHRNB1, EFNA2, CYP2A7P1, TBX1, PTGS2, CAPN11, JAK3, MIP, PSMD4, HS6ST1, ADM2, LGALS13, KCNK13, SP3P, RAPSN, CLDN14, SPAG11A, SLC2A4, ZNF614,
KDM4A, RPS23, SLC5A5, HERC2P3, ZDHHC17, TNFSF18, RPS24, COL4A4, SYMPK, SYF2, DYRK1B, SCN2B, CDK2, PHKG1, COX4I1, GIPR, HES2, ARSD, RPL30, TCP10L3, PIK3R3, GPS1, UNC93A, CCT8, EXOSC7,
ST7L, SP4, LOC145678, TPT1, SENP3, ARIH2, TMCO6, MSI1, RPL7A, DEPDC5, TLX2, ADARB2, OPRM1, ZSCAN12, ACOXL, KIR3DL1, SLC7A2, EZH1, CROCCP3, NUP54, TARS2, HEMK1, URB1, GRM1, MIR600HG,
NHLH2, FASTKD2, ERC2-IT1, SEMA6C, ZMYND10, H4C7, SPHK2, GRIK4, PCDHB3, PHKG2, POFUT2, CATSPERG, VHL, GNL3L, IRGC, PCYT1A, FAM182B, CYP2R1, SAXO6, ATP5F1A, TSGA10, IL17A, RPLP0, PRDM11, FOXE3,
LUZP2, GATA2, H4C4, PPP1R2C, HCRTR1, RPS18, TBC1D30, CCDC40, OR10C1, BAIAP3, ADCY10, ABCC8, ESRRA, CEP192, ZNF419, NTNG1, OPRL1, LRP2BP, IFT56, TULP1, TBC1D22A, ELAC1, XRCC6, H4C6, POLR1C,
C5, KLF8, TBX4, BMP3, LARP7, MAT2A, IZUMO4, OR10J1, ELN, VAX2, ULK2, TSNAXIP1, DHX34, CCL22, CHRND, MBL1P, PLSCR2, MLL4, RS1, SYT5, DGKE, HS3ST3B1, VPS39, AMN, LMTK1,
N4BP2L2-IT2, SOAT2, SLC18A3, CDK9, SLCO1A2, MYF6, SCTR, COL11A2, SIRT4, CCDC177, IL22, CHAT, KIR2DS3, KIAA0509, TLL1, SLC25A42, BTN2A2, BPY2, RPP14, ZNF224, TTF2, ZNF197, KRT36, TFDP3, RP2,
P2RX3, DNAI2, SMG7-AS1, PCDHGA11, ROBO4, NOX3, H2BC15, CCAR2, KIR2DL1, TGFB3, ZSCAN32, ZPR1P1, FBXL6, U2SURP, RFX2, ZBTB40, SLC12A9, CCT8L2, BTG4, LY6G6E, HIF3A, GPR135, LGI2, PKD1, SFRP5,
ZNF225, CCNT2, MSH4, DNAJA4, MUSK, DNAH6, F2RL3, FLJ20712, RPL37, ZFP36L1, TBR1, RBMXL2, RFX3, PRPF31, AGTR2, SEC14L3, GJA9, TRPM1, SMAD5-AS1, GRIK5, PPBPP2, RPS6, SLC22A14, ADRA1A, DLEC1,
GCM1, MOS, DOC2B, DGCR11, RPSA, P2RX2, SCN10A, RASGRF1, FAM149B1, ZC4H2, CYP2U1, APOBEC2, TEKT2, COL8A1, DUSP13B, RGS12, PDE11A, GPR173, ELOA2, CASP2, EEF1G, CACNA1F, LOC57399, KCNE1, BMP10

Down-regulated or lower (300):
AAK1, ABCG4, ABO, ACKR2, ACOX3, ADAM19, ADCYAP1R1, AFF2, AGFG1, AGRP, AMELY, ANKMY1, ANKS1B, AOC4P, APBA1, APOBEC3F, ARHGAP1, ARHGAP26, ARHGAP33, ARL4C, ATF7IP, ATG10, AVPR1A, BAZ2A, BCL2L13,
BLMH, BMP8A, BMP8B, BORCS8, BRS3, BTNL3, BUB1, CACNA1I, CALU, CAPN10, CAPN5, CBFA2T2, CCDC30, CCR4, CDC25B, CDK13, CDK5R2, CDX2, CEACAM3, CELSR3, CENPT, CEP104, CEP250, CEP295, CEP41,
CFDP1, CHRNA10, CHRNB3, CHRNE, CNOT3, CNOT6, COL19A1, COLEC10, CPLANE2, CRHR2, CST8, CYLC1, DCAF4, DCLK2, DCTN3, DLG2, DLGAP4, DPY19L1P1, DRD2, DYNLRB1, EIF1, ENOX2, EPCIP, EPS15L1, ERP44,
FAM106A, FAM153A, FAM204A, FAM76A, FASLG, FEV, FGF23, FLJ11292, FLJ11710, FOXD2, FOXN3-AS2, FOXP3, FSHB, GABRA3, GABRG3, GAN, GDAP2, GFER, GGTLC2, GID4, GLP1R, GNB1L, GPATCH1, GPATCH4, GPR12,
GRID2, GRIP1, GRK1, GSN-AS1, GUCY1B2, HABP4, HECW1, HERC4, HEXA-AS1, HSBP1, HTR1A, HUS1, HYAL4, ICMT, IFNA6, IFNW1, IGH, IKZF4, IL5RA, INE1, ITGB3, JMJD6, KANK1, KCNA2, KCNA4,
KCND3, KCNG1, KCNJ5, KCNJ9, KCNV1, KCTD13, KDM4C, KDM8, KIAA1549L, KIAA1661, KIR2DL4, KLF12, KLHL29, KRT35, KRT38, KRTAP2-4, LFNG, LIM2, LINC01558, LMAN2, LMAN2L, LMX1B, LOC100128640, LOC100130331, LOC100130741,
LOC100272228, LOC284244, LOC441601, LOC730227, LRRC37BP1, LRRC41, MAPK4, MARCHF2, MAST1, MC3R, MEAK7, MECP2, METTL2B, MINK1, MKRN7P, MLX, MOGAT2, MT4, MTOR, MYT1, NCBP1, NEU2, NHLH1, NIPAL3, NOL12,
NPFFR1, NPHP1, NR2F6, NUDT7, OLAH, OPN1SW, OR7A10, OXCT2, P2RY1, PACC1, PBOV1, PCDHB1, PCMT1, PCNX2, PDX1, PHLPP2, PIWIL1, PKDREJ, PLK1, PMCHL1, PMS2P4, POU6F1, PPP4R2, PREB, PRKCA,
PRO2964, PSG11, PSME3IP1, PTPRS, PURG, R3HDM1, RANBP3, RBFA, RCE1, RGP1, RGS6, RGSL1, RHO, RMC1, RMND5B, RNF185, RPL23AP53, RPS15A, RPS3A, RREB1, RUNX2, RYR2, S100A13, S100A4, S100A5,
S1PR2, SCAND2P, SCN5A, SCN8A, SCT, SEC61B, SEZ6L, SH3TC2, SIRT5, SLC19A4P, SLC25A38, SLC25A46, SLC35D1, SLC4A5, SLC67A2, SLC9A3, SLITRK2, SMIM2, SMPD3, SNAPC3, SNTB2, SPATA6L, SPTLC3, SQSTM1, SRF,
ST8SIA5, SUPT20H, SYT12, TAF1, TAF6, TAS2R13, TAS2R4, TASP1, TBX19, TBX5, TBX6, TBXA2R, TCP10L, TDRKH, TEX10, TFE3, THAP11, TIMM9, TLX1, TMEM212, TMEM214, TMLHE, TNFRSF4, TRAV8-3, TRBC2,
TRD, TRGV5, TRIM10, TRIM52, TRPM6, TTC22, TUB, TUBG1, UBE2C, UBE2L6, ULBP1, UNC13A, USP2, VAC14, VPS4A, VSX1, VWA7, WRNIP1, YWHAH-AS1, ZBTB7A, ZFHX2, ZFPL1, ZFR2, ZNF335, ZNF471
